Set: Genetically Defined Reversed Porcn GSE69687 1
Species: Homo sapiens
Database: Enrichr library RNAseq Automatic GEO Signatures Human
Study: GSE69687
Set type: genes differentially expressed between conditions of a GEO RNA-seq study

Up-regulated or higher (250):
MYO1E CD55 SLC52A3 CEACAM7 CDA FAM47E-STBD1 TRERF1 COL17A1 CDCP1 IRF1 GOLGA7B TTC9 PDZK1IP1 MUC13 TP53INP2 ST6GALNAC2 SMURF1 MYD88 PTAFR CLDN23 IL1A SYT12 STK24 NDST1 ST6GALNAC6
TGFA CPNE5 APPL2 SP6 STOM DUOX2 CFLAR SDCBP2 MALL ST3GAL1 CLDN4 SAA2 TGM3 AKR1B10 VSIG10L KRT20 PLAC8 DUSP5 CD59 STS RND3 VAMP8 CIDEC SMPD1 GDPD2
CLCA4 RIPK3 PLAUR TACSTD2 IFNGR2 TM4SF1 H1-2 SNX9 MGLL CORO2A AOC1 SLC37A1 SLC20A2 B4GALT1 GPRC5A BTNL3 PDE9A TRIM31 MYO15B TTC22 TGM2 CXCL1 NR1I2 ZNFX1 P2RX4
TRANK1 MARCHF3 KLK13 GPAT3 KRT80 FUT2 BTNL8 LIPH PGCKA1 MAFF DHRS9 RP11-443P15.2 EVI2B PPARD APOL1 GJB4 MEF2D TM4SF20 LAMB3 SLC51A CYP4F11 IL22RA1 TMBIM1 SRD5A3 CCL20
B4GALNT3 LGALS9B ISG20 H2BC5 EZR TMPRSS2 TSPAN1 LDLR BAIAP2L1 BHLHE41 CDKN1A DUSP1 TMEM127 SDC4 MXRA5 C11orf86 ITPRID1 MICAL2 OSBP2 GCNT3 TLCD2 TSPAN3 KIF13B DGKA SGK2
CEACAM1 FADS6 B3GALT4 ATOSB STYK1 RHOF KLK10 CYP3A5 IL1B DUOXA2 CDHR2 MYZAP TNIP1 SLCO2A1 NOS2 ZNF185 NFKBIA TMCC3 GDPD3 HBEGF CTSE MYO7B PGLYRP3 GLRX DNAH17
PPP1R14D TMC5 ARHGEF18 TFAP2C MNMIP1 LRRC1 CCDC9B MUC12 B3GNT3 SAMD9L FA2H FAXDC2 ACE2 MUC17 KRT17 MXD1 C4BPB IL1RN MEAK7 LAMC2 TP53I3 CD68 LYPD5 MOGAT3 TUFT1
BIRC3 CASP10 GPR78 RHCG DENND3 LMO7 PTK2B ALOX5 HK2 CDHR5 TMEM238L SACK1A ACKR2 ADRB1 CA4 LRP10 SP140L CD274 PRSS12 CAPN11 CASP4 CIDEB PI3 PARM1 DOK4
UNC5B SERPINA4 ST3GAL4 XDH TNFRSF1A LAMA3 TMEM92 LGALS9C GPRIN1 APOL2 NECTIN4 PTPRH ANXA11 FLNB EDN3 PLXNA2 TRIB2 IL2RG TXNRD1 H2BC4 SMAD3 CFB VNN1 ZBP1 SNRPFP1
DUSP14 SMIM5 P2RY2 PPP4R1 C1orf116 KLK11 ID1 CGN LANCL3 MISP ASAP2 TMEM45B F11R PPL CLIC5 JOSD1 KLK7 HKDC1 C4BPA ABCG1 SLC44A4 VILL EMP1 CDKN2B TIMP2

Down-regulated or lower (250):
HMBS, DMAC1, CDK4, AXIN2, MCM3, BIRC5, PCNA, AHCY, PAICS, CDT1, USP13, NDC80, CHEK1, AURKA, CEP78, CENPK, PFAS, TIMELESS, DTYMK, CENPF, CENPW, NCAPD3, CENPH, CBX5, SKA1,
ETS2, DLGAP5, GINS2, KIF23, E2F8, SKA3, WDR77, VRK1, LMNB1, HPDL, PEBP1, MMS22L, NUSAP1, NEMP1, CDCA7L, SSRP1, SAMD5, RUMY1, NCAPG, RIBC2, CENPU, KIF4A, ALDH7A1, PIF1, ZWINT,
MDN1, CDC7, CDC25C, CKS2, POLR1B, FABP5, PLEKHB1, CCNA2, EXOSC2, CCND2, MCM2, AURKB, CIT, CLDN2, KIF18A, RGMB, LYAR, RUVBL1, NDC1, KNTC1, MRPL16, MAD2L1, CCNB1, KPNA2, MCM6,
PSRC1, DEPTOR, IQGAP3, TCOF1, NAT10, CENPI, EARS2, FANCD2, DDIAS, RACGAP1, TTC27, PCLAF, HSPD1, PSMG1, KIF20A, ANGEL1, KIF2C, KIF11, UNG, ATAD2, HMGN2, PRIM1, HOXB9, ATM, HMGB2,
MIS18A, DPH5, SKP2, RNASEH2A, MCM8, TROAP, CDK1, RRS1, CDCA7, FANCI, RAD54L, PRC1, DKC1, ERCC6L, GTSE1, CENPA, NUP210, UBE2C, MLEC, MCM4, MTHFD1, NEU3, PARP1, HELLS, FXN,
NSD2, ANLN, CCNB2, TYMS, UHRF1, NEK2, SACK1D, KIF24, METTL1, ZWILCH, HJURP, PRPF19, MCM10, TOP2A, MELK, SLC43A1, ECE2, PARPBP, TMEM97, EXO1, NASP, AP3M2, GLS2, NPM3, PRPS2,
RRM2, ELAPOR1, KIF15, ST6GAL1, FEN1, FANCA, POLQ, PBK, CDC20, APEX1, TICRR, ASPM, TACC3, TPX2, NCAPD2, ASF1B, RFC4, XRCC2, RP11-423H2.1, HACD3, CMSS1, MARS2, NCAPG2, HSPE1, CDC25A,
MTFR2, SPAG5, NUF2, POLE2, MYBL2, MSH2, WDHD1, TBXAS1, RDM1, EBPL, CEP55, SLC43A3, TTK, MCM5, KIF14, C1QBP, GMNN, CCNB1IP1, GEMIN6, LRIG1, GGCT, CHEK2, GINS1, RMI2, OIP5,
HMMR, NMNAT3, BUB1, CDCA5, LIG1, UBE2T, TEDC2, NOLC1, CDCA8, FARSB, PASK, KIFC1, CDKN3, PTTG1, NUP35, ARHGAP11A, SLC12A2, KIF18B, FOXM1, CPAP, ASRGL1, SPC24, LARGE2, KIF22, SAPCD2,
NUP43, NOP56, FAM111B, MKI67, NCAPH, PIMREG, NARS2, RCCD1, ESCO2, ATIC, LDHB, FAM81A, ASB9, HOXB8, SHCBP1, ASCL2, ALDH1B1, MRPS9, MCM7, BUB1B, TRIP13, DUT, RAD51AP1, DTL, CKAP2
